# CPC001 PC3 6H-cosmosiin-10.0

Organism: Homo sapiens
Source: Enrichr library LINCS L1000 Chem Pert
Set type: genes differentially expressed after treatment with a drug or compound
Resource: https://clue.io/

Up-regulated or higher (21):
ALPK1, ASAP3, ATP2A3, ATP8B2, CCL18, CHAC1, COPS8, CYP1A2, DAPK1, DHTKD1, ELAVL4, HSPG2, ITCH, NPEPL1, PTMA, PTPRC, RPA1, RREB1, VCAN, XK, YME1L1

Down-regulated or lower (34):
- AMDHD2 (amidohydrolase domain containing 2)
- AMOT (angiomotin)
- APEH (acylaminoacyl-peptide hydrolase)
- ARHGAP33 (Rho GTPase activating protein 33)
- ATF1 (activating transcription factor 1)
- C11orf71 (chromosome 11 open reading frame 71)
- CARMIL1 (capping protein regulator and myosin 1 linker 1)
- CCDC59 (coiled-coil domain containing 59)
- CDC5L (cell division cycle 5 like)
- CLDN7 (claudin 7)
- CLEC7A (C-type lectin domain containing 7A)
- CNKSR1 (connector enhancer of kinase suppressor of Ras 1)
- COL8A1 (collagen type VIII alpha 1 chain)
- CYP2A6 (cytochrome P450 family 2 subfamily A member 6)
- DDR1 (discoidin domain receptor tyrosine kinase 1)
- DIPK2B (divergent protein kinase domain 2B)
- DPT (dermatopontin)
- F11R (F11 receptor)
- FN1 (fibronectin 1)
- FOXG1 (forkhead box G1)
- GAP43 (growth associated protein 43)
- GATA1 (GATA binding protein 1)
- GPR22 (G protein-coupled receptor 22)
- GRB10 (growth factor receptor bound protein 10)
- GTF2F1 (general transcription factor IIF subunit 1)
- HEMK1 (HemK methyltransferase 1, mitochondrial release factors N(5)-glutamine)
- KIF18B (kinesin family member 18B)
- LRRC15 (leucine rich repeat containing 15)
- NR3C1 (nuclear receptor subfamily 3 group C member 1)
- PAX8 (paired box 8)
- PPAT (phosphoribosyl pyrophosphate amidotransferase)
- PRDX6 (peroxiredoxin 6)
- RAD9A (RAD9 checkpoint clamp component A)
- SUB1 (SUB1 regulator of transcription)
